Set: AA-91-SB25_0.1uM
Species: Homo sapiens
Database: Harmonizome dataset NIBR DRUG-seq U2OS MoA Box Gene Expression Profiles
Description: Dose=0.1uM, Nms-P715, Ttk protein kinase inhibitor targeting TTK (Novartis, 44556162)
Link: https://pubchem.ncbi.nlm.nih.gov/compound/44556162
Set type: drug perturbation
Association: gene-drug perturbation associations by differential expression of gene following drug perturbation
Measurement: gene expression by RNA-seq

Increased expression (23):
- PPDPF (pancreatic progenitor cell differentiation and proliferation factor)
- NME4 (NME/NM23 nucleoside diphosphate kinase 4)
- SF3B6 (splicing factor 3b subunit 6)
- MTLN (mitoregulin)
- MGST2 (microsomal glutathione S-transferase 2)
- PCBP2 (poly(rC) binding protein 2)
- KRT18 (keratin 18)
- SNU13 (small nuclear ribonucleoprotein 13)
- CDC20 (cell division cycle 20)
- MT2A (metallothionein 2A)
- RPL35 (ribosomal protein L35)
- LGALS1 (galectin 1)
- PHPT1 (phosphohistidine phosphatase 1)
- NAPRT (nicotinate phosphoribosyltransferase)
- C19orf33 (chromosome 19 open reading frame 33)
- UBC (ubiquitin C)
- RPP21 (ribonuclease P subunit p21)
- RPS19 (ribosomal protein S19)
- FAU (FAU ubiquitin like and ribosomal protein S30 fusion)
- RPL18A (ribosomal protein L18a)
- ABHD14B (abhydrolase domain containing 14B)
- DCXR (dicarbonyl and L-xylulose reductase)
- MICOS13 (mitochondrial contact site and cristae organizing system subunit 13)

Decreased expression (15):
- FEM1C (fem-1 homolog C)
- ADD1 (adducin 1)
- CDKN2C (cyclin dependent kinase inhibitor 2C)
- AGPAT5 (1-acylglycerol-3-phosphate O-acyltransferase 5)
- TPM1 (tropomyosin 1)
- PITX2 (paired like homeodomain 2)
- DNAAF5 (dynein axonemal assembly factor 5)
- AFF4 (ALF transcription elongation factor 4)
- PCBP1 (poly(rC) binding protein 1)
- AZIN1 (antizyme inhibitor 1)
- MARCKSL1 (MARCKS like 1)
- FKBP1C (FKBP prolyl isomerase family member 1C)
- ARF6 (ARF GTPase 6)
- TMED10 (transmembrane p24 trafficking protein 10)
- L2HGDH (L-2-hydroxyglutarate dehydrogenase)
